# BRD-A18328003_GDC-0980_BT20_24_h_0.37_um

Organism: Homo sapiens
Source: Harmonizome dataset LINCS L1000 CMAP Signatures of Differentially Expressed Genes for Small Molecules
Set type: small molecule perturbation
Association: gene-small molecule associations by differential expression of gene following small molecule perturbation
Measurement: gene expression by L1000 assay

Increased expression (80):
- 1060P11.3
- ABHD4 (abhydrolase domain containing 4, N-acyl phospholipase B)
- APOD (apolipoprotein D)
- AQP3 (aquaporin 3 (Gill blood group))
- AUH (AU RNA binding methylglutaconyl-CoA hydratase)
- AZGP1 (alpha-2-glycoprotein 1, zinc-binding)
- BCL6 (BCL6 transcription repressor)
- C6orf62 (chromosome 6 open reading frame 62)
- CCDC28A (coiled-coil domain containing 28A)
- CCNG2 (cyclin G2)
- CD46 (CD46 molecule)
- CDK19 (cyclin dependent kinase 19)
- CDKN1B (cyclin dependent kinase inhibitor 1B)
- CYFIP2 (cytoplasmic FMR1 interacting protein 2)
- DEPP1 (DEPP autophagy regulator 1)
- DHRS3 (dehydrogenase/reductase 3)
- DSP (desmoplakin)
- ENPP2 (ectonucleotide pyrophosphatase/phosphodiesterase 2)
- ERBB3 (erb-b2 receptor tyrosine kinase 3)
- EXPH5 (exophilin 5)
- FEZ1 (fasciculation and elongation protein zeta 1)
- FOXN3 (forkhead box N3)
- GABARAPL2 (GABA type A receptor associated protein like 2)
- GCC2 (GRIP and coiled-coil domain containing 2)
- GLUL (glutamate-ammonia ligase)
- H1-2 (H1.2 linker histone, cluster member)
- H2AC6 (H2A clustered histone 6)
- H2BC5 (H2B clustered histone 5)
- HBP1 (HMG-box transcription factor 1)
- HEY1 (hes related family bHLH transcription factor with YRPW motif 1)
- HMOX1 (heme oxygenase 1)
- IRS2 (insulin receptor substrate 2)
- ISCU (iron-sulfur cluster assembly enzyme)
- KLF9 (KLF transcription factor 9)
- KLHDC2 (kelch domain containing 2)
- KLHL24 (kelch like family member 24)
- LBH (LBH regulator of Wnt signaling pathway)
- LGALS8 (galectin 8)
- LRP10 (LDL receptor related protein 10)
- LUM (lumican)
- LXN (latexin)
- MSMB (microseminoprotein beta)
- MT1E (metallothionein 1E)
- MT1F (metallothionein 1F)
- MT1G (metallothionein 1G)
- MT1H (metallothionein 1H)
- MT1HL1 (metallothionein 1H like 1)
- MT1X (metallothionein 1X)
- MXI1 (MAX interactor 1, dimerization protein)
- MYLIP (myosin regulatory light chain interacting protein)
- MYLK (myosin light chain kinase)
- NBR1 (NBR1 autophagy cargo receptor)
- NEBL (nebulette)
- NOP53 (NOP53 ribosome biogenesis factor)
- PDGFD (platelet derived growth factor D)
- PGGHG (protein-glucosylgalactosylhydroxylysine glucosidase)
- PIK3IP1 (phosphoinositide-3-kinase interacting protein 1)
- PIP (prolactin induced protein)
- PLEKHA5 (pleckstrin homology domain containing A5)
- PLIN2 (perilipin 2)
- PNRC1 (proline rich nuclear receptor coactivator 1)
- RB1CC1 (RB1 inducible coiled-coil 1)
- RGS10 (regulator of G protein signaling 10)
- RTN2 (reticulon 2)
- SAT1 (spermidine/spermine N1-acetyltransferase 1)
- SEMA4C (semaphorin 4C)
- SLC38A2 (solute carrier family 38 member 2)
- SOS2 (SOS Ras/Rho guanine nucleotide exchange factor 2)
- SOX4 (SRY-box transcription factor 4)
- TBX3 (T-box transcription factor 3)
- TGIF1 (TGFB induced factor homeobox 1)
- TMEM59 (transmembrane protein 59)
- TNFSF10 (TNF superfamily member 10)
- TNIP1 (TNFAIP3 interacting protein 1)
- TNS3 (tensin 3)
- TOB1 (transducer of ERBB2, 1)
- TRIM22 (tripartite motif containing 22)
- TSC22D3 (TSC22 domain family member 3)
- TXNIP (thioredoxin interacting protein)
- WASHC4 (WASH complex subunit 4)

Decreased expression (53):
- ACOT7 (acyl-CoA thioesterase 7)
- ADGRG2 (adhesion G protein-coupled receptor G2)
- AKR1B10 (aldo-keto reductase family 1 member B10)
- AKR1C1 (aldo-keto reductase family 1 member C1)
- AKR1C2 (aldo-keto reductase family 1 member C2)
- AKR1C3 (aldo-keto reductase family 1 member C3)
- ATP1B1 (ATPase Na+/K+ transporting subunit beta 1)
- CALU (calumenin)
- CAV2 (caveolin 2)
- CDC25A (cell division cycle 25A)
- CDC6 (cell division cycle 6)
- CIAPIN1 (cytokine induced apoptosis inhibitor 1)
- CSE1L (chromosome segregation 1 like)
- CYB561 (cytochrome b561)
- CYP1B1 (cytochrome P450 family 1 subfamily B member 1)
- DTL (denticleless E3 ubiquitin protein ligase adapter)
- EFNB2 (ephrin B2)
- EIF1AX (eukaryotic translation initiation factor 1A X-linked)
- ENO1 (enolase 1)
- FHL1 (four and a half LIM domains 1)
- G0S2 (G0/G1 switch 2)
- GALE (UDP-galactose-4-epimerase)
- GINS1 (GINS complex subunit 1)
- GINS2 (GINS complex subunit 2)
- GSTM3 (glutathione S-transferase mu 3)
- HBEGF (heparin binding EGF like growth factor)
- HPRT1 (hypoxanthine phosphoribosyltransferase 1)
- JPT1 (Jupiter microtubule associated homolog 1)
- KCTD12 (potassium channel tetramerization domain containing 12)
- MCM3 (minichromosome maintenance complex component 3)
- MLF1 (myeloid leukemia factor 1)
- MRPL12 (mitochondrial ribosomal protein L12)
- MYBL2 (MYB proto-oncogene like 2)
- ODC1 (ornithine decarboxylase 1)
- OLFM4 (olfactomedin 4)
- PFN2 (profilin 2)
- PGM1 (phosphoglucomutase 1)
- PHLDA2 (pleckstrin homology like domain family A member 2)
- PLOD2 (procollagen-lysine,2-oxoglutarate 5-dioxygenase 2)
- PNP (purine nucleoside phosphorylase)
- PPP1R1A (protein phosphatase 1 regulatory inhibitor subunit 1A)
- PPP1R3C (protein phosphatase 1 regulatory subunit 3C)
- PRMT1 (protein arginine methyltransferase 1)
- PSMG1 (proteasome assembly chaperone 1)
- RFC4 (replication factor C subunit 4)
- RRM2 (ribonucleotide reductase regulatory subunit M2)
- SERPINB5 (serpin family B member 5)
- SFN (stratifin)
- SNRNP25 (small nuclear ribonucleoprotein U11/U12 subunit 25)
- SPINK1 (serine peptidase inhibitor Kazal type 1)
- TNFRSF12A (TNF receptor superfamily member 12A)
- TUBB6 (tubulin beta 6 class V)
- UAP1 (UDP-N-acetylglucosamine pyrophosphorylase 1)
